Gene set: CHRNA2
Species: Homo sapiens
Database: Harmonizome dataset LINCS L1000 CMAP CRISPR Knockout Consensus Signatures
Description: cholinergic receptor, nicotinic, alpha 2 (neuronal). Nicotinic acetylcholine receptors (nAChRs) are ligand-gated ion channels formed by a pentameric arrangement of alpha and beta subunits to create distinct muscle and neuronal receptors. Neuronal receptors are found throughout the peripheral and central nervous system where they are involved in fast synaptic transmission. This gene encodes an alpha subunit that is widely expressed in the brain. The proposed structure for nAChR subunits is a conserved N-terminal extracellular domain followed by three conserved transmembrane domains, a variable cytoplasmic loop, a fourth conserved transmembrane domain, and a short C-terminal extracellular region. Mutations in this gene cause autosomal dominant nocturnal frontal lobe epilepsy type 4. Single nucleotide polymorphisms (SNPs) in this gene have been associated with nicotine dependence. [provided by RefSeq, Nov 2009] (NCBI Entrez Gene Database, 1135)
Link: https://ncbi.nlm.nih.gov/gene/1135
Set type: gene perturbation
Association: gene-gene associations by differential expression of gene A following perturbation of gene B
Measurement: gene expression by L1000 assay

Increased expression (250):
DNAJA3, ATF3, HOPX, TSPAN8, GNAS, TM4SF1, LGALS13, LAPTM4B, LCP1, GSTM3, CXCL14, GPC3, SST, CD36, CD55, AQP3, PSMA6, INHBB, SELENOP, TMEM14B, KRT10, CNPY3, CA2, CXADR, CYB5A,
TFPI, IGFBP1, PPP2R3C, CLEC2B, CPE, NMU, HBB, SLPI, S100A10, KRT17, SPARCL1, PSMD10, GEMIN2, HNMT, ATP6V1D, CPVL, HAL, CNIH4, TGFB3, CP, PLK1, DMAC2L, KRT1, CHPT1, PSMA7,
CXCL10, LUM, TIMM8B, DEPP1, GTF3A, ATP5F1C, GMFG, MSMO1, ASS1, GUK1, MTARC1, CD52, CKS2, DSP, THBD, HINT1, SNHG32, EVI2A, CARMIL1, LYPD1, ADH5, RGCC, GLO1, IFI6, ANOS1,
TMSB15A, ARL6IP1, ALOX5, LMO3, VAMP5, MMD, DEFB1, CDKN3, AFP, RPA3, ETFB, MAT2B, C4BPB, ATP6V1A, LAGE3, SLC38A2, AHSG, ODC1, SAR1B, C4BPA, ENPP1, SKP1, CHMP5, PRDX6, CFI,
FABP7, CCK, YME1L1, YIF1A, UGT2B28, IL1RN, TSC22D1, PAM16, CDK1, PPA1, SKAP2, GRP, TFRC, RPN2, TRMT112, ITIH2, AKR1B10, EMP2, SLC25A15, CCNI, HEY1, PECR, TTC1, CNBP, SKIC2,
CD53, RARRES2, RPL26L1, S100A2, IFIT1, COX7A2, ORMDL2, MREG, MED28, MET, KLK7, METTL5, PEX2, H2AC6, AK4, IMPA2, NDUFB6, SCEL, LYRM4, KLK11, ERGIC2, NELFE, APOA1, TXNDC9, CHCHD2,
COMMD3, IGFBP5, MRPL19, LSM3, POLR2G, MRPS16, TREM1, GSTO1, GDI2, MRPS18B, PPP1R11, LIMCH1, SNRPG, EIF3I, JPT1, GTF2H5, MRPL57, COMMD10, LAMP3, CSNK2B, ADGRG2, MRPS33, RUVBL1, LDHA, CDCA4,
THYN1, RER1, HSDL2, CD59, NIBAN1, LY96, MAL, NDUFB5, HSPA8, TYRP1, ERGIC3, UCP2, CARHSP1, NHS, ATP6V0B, PLIN2, PIGP, MECOM, H2AZ2, PSMD8, BTG3, RANBP9, CCT5, NIF3L1, UBE2E3,
GPX3, SKIC8, MARCHF5, CCT4, VNN2, CCL20, MGMT, ASH2L, TMEM126B, PRDX2, FAM162A, ASPH, APOA2, ADI1, RPP30, CDC123, SRM, NAB1, ERBB3, HOMER2, DUSP22, KRT16, RPP40, SSR1, DHCR24,
MCUR1, RBBP4, SPCS1, IFI44L, NEK7, ZNF395, ARPC5, ATRAID, DSG1, NRN1, TMEM33, LMBRD1, NDUFB3, DDX11, PSMA1, MOCOS, PKP1, MCTS1, HIGD1A, LYRM2, ALG8, CPB2, RAB5IF, REEP5, FABP4

Decreased expression (250):
SFRP1 TCN1 AKAP12 METRN MYB PTGER4 AKAP8 GOLGA8H XYLT1 ALDH1A1 SIRPA SNCA XIC PTK2B ANKRD10 JMJD6 ZBTB38 LGALS1 SYNE1 CTBP2 HIP1 GOLGA8A EIF2AK3 OLFM4 CD9
OAT APOD CXCL1 SMAD7 PLAU SLC12A2 DGKZ VPS13C AZU1 MXRA7 SERPINB2 LYN SPOCK1 MICAL3 CALB1 SFRP4 KIAA0930 SPATA20 TLE4 BASP1 PRUNE2 NBPF10 SLC3A1 PTPRD EOGT
CD44 ELANE KRAS FBN2 HOXC6 SMURF2 ISYNA1 CLIP2 MEIS2 RNASE2 NKG7 HERC2 TBC1D9B VPS13B TFF1 CRISP3 PPIB IPO13 GALNT14 CSGALNACT1 FNDC3B LGR5 VAV3 DDAH1 SORBS2
SMTN MICAL1 GALC EHD3 DOCK10 SH3YL1 PILRB COL9A2 PDZD8 HERC1 AOC1 EPS8L2 NOTCH1 MS4A3 SCPEP1 TGM2 RAB40B TSPAN1 MYO5C PIK3R1 HIP1R ARMCX1 PENK KCNJ16 ELAPOR1
PDXDC1 NTRK2 ARID1A MSN RALGDS EFHD2 SYNE2 CA12 MMP1 RNASE3 MAPKBP1 NACC2 HCLS1 CHD8 ABL1 AKR1B1 P2RX5 HOMER3 MLEC AGR2 HLA-DQA1 ABCA2 DYNC1LI2 NFASC DEPTOR
PLXNB1 MID1 COL4A5 DPEP1 ROGDI MT1X SPAG1 PLCB4 RRBP1 SRRM2 ENC1 TSPYL4 NT5E PLPP3 PACSIN3 DMPK RHOB NDRG1 CYFIP2 SNRNP70 CHD7 CTSZ SNX7 RARRES1 USP47
HIRA PRKACB CTSW BCR MAP7 PIGB GABBR1 DMXL2 LAMB1 CD81 GABRP EYA1 ZNF12 GATAD2A CTSD BMP4 KDM6A TRRAP RNF19B ITGA8 REG1A HGSNAT ATP2A3 ARFGAP3 ZZEF1
PRTN3 ADAM22 FZD2 PNMA8A MED22 FHOD3 TOB2 LOC283683 CCDC81 CALML4 POSTN POU2AF1 CHD4 ZNF264 TGFA PDE4A PKD2 MAMLD1 MLPH PDZK1 EPB41L2 MAP4K5 SHB S100A11 GSDME
STK38 JAG1 PHYH MAGI2 MICALL2 CDC42EP3 PDE4DIP SACS TRIO SKIC3 MTCL1 CAVIN1 PBX3 FRY BLTP1 SPRY2 EXOC7 CHP1 SLC7A5 SLC35D1 MBTPS1 ARID4B ADCY1 ZEB2 DLD
DSE RPIA AKAP8L GNAL SCG5 NCOR1 TPM2 PFKFB3 SLC5A6 RAB8A ABCB1 CUX1 ZNF331 S100A4 MAGED1 HOXC10 PCP4 CXCL5 INHBA JAK1 AGAP1 MSANTD2 CHD1 AKAP9 USP24
